LJP006 HS578T 24H-nintedanib-3.33
Homo sapiens, Enrichr library LINCS L1000 Chem Pert

Set type: genes differentially expressed after treatment with a drug or compound
Resource: https://clue.io/

Up-regulated or higher (92):
- SELENOP (selenoprotein P)
- DPEP1 (dipeptidase 1)
- ATP2B4 (ATPase plasma membrane Ca2+ transporting 4)
- OLFM4 (olfactomedin 4)
- CES2 (carboxylesterase 2)
- HSPB8 (heat shock protein family B (small) member 8)
- H2AC6 (H2A clustered histone 6)
- FZD2 (frizzled class receptor 2)
- PROS1 (protein S)
- SFXN3 (sideroflexin 3)
- P4HTM (prolyl 4-hydroxylase, transmembrane)
- LPIN1 (lipin 1)
- PPBP (pro-platelet basic protein)
- CSF1R (colony stimulating factor 1 receptor)
- PSAP (prosaposin)
- VCAN (versican)
- FBLN1 (fibulin 1)
- ST6GAL1 (ST6 beta-galactoside alpha-2,6-sialyltransferase 1)
- CST3 (cystatin C)
- CXCL13 (C-X-C motif chemokine ligand 13)
- CYP2B7P (cytochrome P450 family 2 subfamily B member 7, pseudogene)
- SMAD6 (SMAD family member 6)
- KLHL24 (kelch like family member 24)
- CHRDL1 (chordin like 1)
- ADH1B (alcohol dehydrogenase 1B (class I), beta polypeptide)
- AOPEP (aminopeptidase O (putative))
- VDR (vitamin D receptor)
- FADS1 (fatty acid desaturase 1)
- PLS1 (plastin 1)
- RRAGD (Ras related GTP binding D)
- ENO2 (enolase 2)
- ITM2C (integral membrane protein 2C)
- AHNAK2 (AHNAK nucleoprotein 2)
- CDC25B (cell division cycle 25B)
- REG1A (regenerating family member 1 alpha)
- FGFR2 (fibroblast growth factor receptor 2)
- SERPINF1 (serpin family F member 1)
- SCD (stearoyl-CoA desaturase)
- ADIRF (adipogenesis regulatory factor)
- TPP1 (tripeptidyl peptidase 1)
- HMOX1 (heme oxygenase 1)
- YPEL5 (yippee like 5)
- SPINK1 (serine peptidase inhibitor Kazal type 1)
- NUPR1 (nuclear protein 1, transcriptional regulator)
- GPNMB (glycoprotein nmb)
- FCGR2A (Fc gamma receptor IIa)
- EGR1 (early growth response 1)
- BPHL (biphenyl hydrolase like)
- FZD5 (frizzled class receptor 5)
- ALDOB (aldolase, fructose-bisphosphate B)
- RALGDS (ral guanine nucleotide dissociation stimulator)
- RAB29 (RAB29, member RAS oncogene family)
- HMGCS1 (3-hydroxy-3-methylglutaryl-CoA synthase 1)
- HPGD (15-hydroxyprostaglandin dehydrogenase)
- LGALS4 (galectin 4)
- RPL31 (ribosomal protein L31)
- PBXIP1 (PBX homeobox interacting protein 1)
- CCNG2 (cyclin G2)
- F13A1 (coagulation factor XIII A chain)
- SOX4 (SRY-box transcription factor 4)
- TNFSF10 (TNF superfamily member 10)
- LMO3 (LIM domain only 3)
- MAF (MAF bZIP transcription factor)
- PAN2 (poly(A) specific ribonuclease subunit PAN2)
- NQO2 (N-ribosyldihydronicotinamide:quinone dehydrogenase 2)
- ARL6IP5 (ARF like GTPase 6 interacting protein 5)
- ANXA4 (annexin A4)
- SULT1A1 (sulfotransferase family 1A member 1)
- EEF1A2 (eukaryotic translation elongation factor 1 alpha 2)
- ASS1 (argininosuccinate synthase 1)
- STON1 (stonin 1)
- C1RL (complement C1r subcomponent like)
- TCF7L2 (transcription factor 7 like 2)
- TOX3 (TOX high mobility group box family member 3)
- IMPA2 (inositol monophosphatase 2)
- HSD17B11 (hydroxysteroid 17-beta dehydrogenase 11)
- EPHB2 (EPH receptor B2)
- TNNT1 (troponin T1, slow skeletal type)
- TRIM2 (tripartite motif containing 2)
- ABCA3 (ATP binding cassette subfamily A member 3)
- CFB (complement factor B)
- LOC220594
- DNPH1 (2'-deoxynucleoside 5'-phosphate N-hydrolase 1)
- ABCC3 (ATP binding cassette subfamily C member 3)
- SYNGR3 (synaptogyrin 3)
- VAV3 (vav guanine nucleotide exchange factor 3)
- LDLR (low density lipoprotein receptor)
- BTG2 (BTG anti-proliferation factor 2)
- SERPINA1 (serpin family A member 1)
- PLN (phospholamban)
- CEBPD (CCAAT enhancer binding protein delta)
- DAPK1 (death associated protein kinase 1)

Down-regulated or lower (94):
CDC25A MCM4 UBE2C FOSL1 MCM3 SCGB2A1 GABRP TYMS POLE2 COL1A2 ZWINT KRT6B FAS CCNA2 CCN2 KRT7 FEN1 IFRD2 ARHGDIB MLPH TIPIN CDC6 MARCKSL1 EIF1AY TNFAIP3
NAV3 CALML5 DKK1 RRM2 MAD2L1 SOX9 CDK1 MAP7 RAD51 TUBB4B CENPU DTL CCND1 RGS4 INHBA F3 CKAP4 FABP5 KRT14 G0S2 SERPINE1 KRT17 CSE1L PCNA YME1L1
NKX3-1 MELK PARP2 LAMA3 FABP7 MARCKS PCSK1 COL1A1 KRT19 NEDD9 NCAPG2 IGL SUV39H1 TRIP13 MCM6 GINS2 MCM2 BHLHE41 MCM10 KRT5 SNAI2 MYCBP SCG5 DDX3Y RARRES1
HMGB2 PEX11A USP1 ENPP1 S100P ELN NELL2 RRM1 PBK MCM5 POSTN GADD45B CDC45 H2AZ1 GBP1 TACSTD2 NET1 ATAD2 NTRK2
